# Zfx KO mouse GSE7069 sample 178

Organism: Mus musculus
Source: Enrichr library Gene Perturbations from GEO
Set type: genes differentially expressed after knockdown, knockout, mutation or overexpression of the named gene
Resource: http://www.ncbi.nlm.nih.gov/geo/

Up-regulated or higher (263):
Trp53inp1, AI504432, Zbtb18, Pabpc1, Rps27a, Gm8225, Zfp217, Akr1c13, Tspyl3, Fnbp1l, Mef2c, Ubb-ps, Meis1, Gas2l3, Hmgn3, Elf1, Laptm4b, D5Ertd255e, Itih5, St8sia4, Dpysl2, Rpl14, Cldn12, Gm5643, Zfand6,
AI131651, Vezf1, Tmem176b, Rpl27a, Tnfaip8, Abhd4, Gltp, Emb, Appl2, Chaserr, Uqcc3, Mpo, Ikzf2, Dock11, Pim1, Fos, Cox7a2l, Plcg2, Gm10269, Bloc1s2, Lxn, Angpt1, Procr, Ctla2b, Tmem181b-ps,
Ifitm1, Adgrg3, Polr1h, Ptpre, Slc22a3, Rgs1, Ctsg, 4930519L02Rik, Tsc22d1, Cd1d1, Hnrnpa0, Runx2, Skap2, Gm10335, Alox5ap, Cggbp1, Tes, Morf4l1-ps1, Itm2b, Sirt3, Lamtor3, Cmas, Cdc42ep3, LOC630855, Igkv6-23,
Ctss, Shisa5, Rfx5, Akr1b1, LOC100503721, Tspan4, Glipr1, Casp2, Rps18-ps6, Pf4, Hhex, Rpl15, H2ac23, Stmn1, Rps27rt, Cdk6, Ccnl1, Fbp1, Tmem50a, Arid1b, Rpl8, Jarid2, Rps28, Sun2, Limd2,
Rpl35a, Plac8, 6720475J19Rik, Cited2, Eef1b2, Lmo2, Arpc2, Celf2, Rpl3, Rpl23, Rps26, Rps2, Basp1, Ffar2, Cytip, Hlf, Taf13, Cd48, Gm13430, Nkg7, Zfp422, Rps15, Sh3bgrl3, Gmfg, Tmsb4x,
Jchain, Tyrobp, BC035044, Glul, Rpl10a, Cd53, Serpinb1a, Flt3, Retreg1, Paip2, Anxa1, Rps29, Rpl34, Rpl9, Ifi204, Mylip, Grn, Adgrl4, AI467606, Rgs2, Iglc3, LOC75771, Rpl38, Rps11, Rpl41,
Rab38, Cd52, Tmem71, Rpl31-ps17, Lst1, Pisd-ps3, Atp8b4, Marcks, Gm3150, Tprg1l, Smad4, Rap1b, Lyz1, Frmd4a, Pbk, Ccng2, Kctd12, Cd1d2, Igfbp4, Clk1, Fxyd5, Hmga2, Fau, Smim14, Uba52,
Gm10482, Pbx1, Cep19, Cbfb, Oaz1, Rps16-ps2, Dnmt3b, Rpl26, Gpr171, Rgs18, Rpl35, Cmtm7, Rps3a1, Tuba1a, Fam107b, Rps6-ps4, Iglc2, Dusp1, Gimap8, Ppia, Psenen, Cpa3, Rpl18a, Stk26, Arhgdib,
Rps17, Rpl4, Mcl1, Rbm39, Rpl21, Capza2, Tuba1b, Eef1a1, Gm10268, Eif3f, Ier3, Erdr1x, Rpl10, A730056I06Rik, Rps23, Vim, Pisd-ps1, Nfkbia, Gnb4, Rps14, D10Ertd709e, Hp1bp3, Calcrl, Pik3cg, Dntt,
Sptan1, B2m, Rps25, Rpl17-ps9, Epc2, Eeig2, Gdpd3, Sox4, Cdca7l, F2r, Rpl23a, Rpl28, Dapp1, Map3k5, Rnase4, Sell, Ctla2a, Myadm, Smad1, Cd34, Selenop, Rplp1, Myl12b, Hmgn2-ps1, Macroh2a1,
GM3601, Bex1, Ptprc, Gm5526, Hadh, Bex6, Rfx7, Foxp1, Ptprcap, Rpl6, Rpl13, LOC100044627, Mndal

Down-regulated or lower (337):
BC023105, Atp5me, Eif3d, U2af1, Lig1, Mcm6, Abcb4, Ddx39a, Tfr2, Uba2, Psma2, Rps27l, Amd1, Rrs1, Tkt, Haus1, Larp1, Gm17748, Dis3, Pnp, Ap3s1, Rtca, Hspd1, Prdx3, Snhg3,
Fh1, GM6453, Snrpa1, Ddx1, Minpp1, Mogs, Cstb, Wdr3, Cacybp, Cox6c, Ndufs6, Gstm5, Nudcd2, Hspe1, Hemgn, Ifi47, Aco1, Ahcy, Cct7, Rangrf, Pom121, Sod2, Gbp2b, Pdcd6, Rtraf,
Klf1, Orc5, Ppm1g, Prpsap1, Psmc6, Acsl5, Psmb4, Aqp1, Ybx1, Cd81, Emg1, Cct2, Slc71a2, Gtf2h1, Sap18b, Timm23, Phb2, Tal1, Mrpl16, Mdh2, Serf2, Mrps28, Mrpl18, Clptm1l, Eci2,
Slc25a3, Hsph1, Mrpl41, Rexo2, Gfi1b, Cct6a, Tipin, Gmnn, Sem1, Psmd6, Timm8a1, Pmpcb, Tomm20, Vdac2, Atp5mc3, Cdc6, Vcp, Cct5, Atf1, Cct8, Slc7a5, Rpia, Uqcrc2, Fdx1, Hspa9,
Mrpl22, Gm9790, Hsp90aa1, Psmb9, Nhp2, Cox5a, Zranb2, Grsf1, Snu13, Eef1d, Odc1, Oxct1, Zbtb35, Rabggtb, Klhl12, Ca1, Eif3j1, Hnrnpu, Eif3g, Slfnlnc, Dkc1, Ndufb10, Slc16a1, Mt1, Prdx2,
Urod, Psmd14, Ndufb6, Glrx5, Rars1, Pdcd5, Prpf19, Ell2, Casp3, Grpel1, Atp5pd, Ccne1, Cul4a, Snrpf, Gtf2a2, Ranbp1, Ruvbl1, Bccip, Mat2a, Dpy30, Pitrm1, Ndfip1, Metap2, Ube2e1, Sumo1,
Dut, Snrpd2, Tmem147, Pcna, Nptn, Bag1, Mier3, Hars1, Psmb3, Mt2, Ifngr1, Marchf5, P4hb, Timm10, Canx, Pus7, Spcs3, Aifm1, Rnaseh2c, Fth1, Noct, Cycs, Svbp, Creg1, Ciao2a,
Magoh, Gbp2, Hspa1b, Hmgb3, Rhd, Glo1, Rhag, Impdh2, Smim13, Phf5a, Pcbp2, Alad, Lbr, Bcap31, Myh10, Srsf3, Dazap1, Eif2s3x, Slc38a5, D17H6S56E-5, Hmbs, Tmem14c, Nsun2, Sod1, Sgpp1,
Ndufc2, Aldh1a1, Nae1, Rrm2, Irgm2, Nrbf2, Cs, Rp9, Rbmxl1, Ppp2r1b, Nedd4, Vdac1, Mrps24, Mars1, Mtres1, Fbl, Atp5f1a, Uqcr11, Asns, Fen1, Vamp5, Phf10, Snx17, Suclg1, Blvrb,
Tmem41a, Mad2l1, Mthfd1, Eef1e1, Psmd12, Psma5, Ldha, Syce2, Slirp, Slc40a1, Pgrmc1, Ifih1, Mettl9, Gvin1, Vkorc1l1, Ei24, Lyar, Gars1, C1qbp, Tex30, Romo1, Erh, Atp5f1b, Ndufa12, Gbp7,
Hnrnpll, Gstp1, Slc25a5, Plscr1, Atp5if1, Srm, Lgals9, Ccnb1ip1, Carnmt1, Btaf1, Exosc8, Npm1, Vdac3, Tnfaip2, Pacsin2, Gm6788, Htra2, Kpna2, Nifk, Hycc1, Atp13a3, Pno1, Taldo1, Dap3, Mrpl12,
Isg20, Cd24a, Atad3a, Hdgf, Rdx, Flvcr1, Usp39, Ppid, Cfdp1, Txnl1, Gclm, Fam241a, Ctps1, Polr1d, Ndufa8, Dpy19l1, Tfdp1, Cox17, Cldn13, Picalm, Micos10, Naf1, Hspa8, Igtp, Rnf187,
Mns1, Oat, Cyc1, Gnl3, Pfdn6, Uqcrfs1, Nfe2l2, A430005L14Rik, Iigp1, Bcap29, Dstn, Tgtp1, Ahsp, Mki67, Ppa1, Ermap, Prorsd1, Ctbp1, Psme2, Ca2, Rpl22l1, Tcp1, Rpn1, Ndufv2, Timm13,
Ubac1, Rbbp7, Psmc2, Eif2s2, Nanp, Alyref2, Nop10, Psmb5, Gata1, Gpx4, A730089K16Rik, Hat1

Study: GSE7069
